# BRD-K63068307_ZSTK-474_A549_24_h_0.04_um

Organism: Homo sapiens
Source: Harmonizome dataset LINCS L1000 CMAP Signatures of Differentially Expressed Genes for Small Molecules
Set type: small molecule perturbation
Association: gene-small molecule associations by differential expression of gene following small molecule perturbation
Measurement: gene expression by L1000 assay

Increased expression (65):
- DPYD (dihydropyrimidine dehydrogenase)
- IGHD (immunoglobulin heavy constant delta)
- LMO3 (LIM domain only 3)
- LDLR (low density lipoprotein receptor)
- SAMSN1 (SAM domain, SH3 domain and nuclear localization signals 1)
- CD163 (CD163 molecule)
- TFPI (tissue factor pathway inhibitor)
- CFD (complement factor D)
- CD14 (CD14 molecule)
- MMRN1 (multimerin 1)
- CSF2RB (colony stimulating factor 2 receptor subunit beta)
- RGS5 (regulator of G protein signaling 5)
- IRS2 (insulin receptor substrate 2)
- DEFB1 (defensin beta 1)
- TMEM100 (transmembrane protein 100)
- AQP9 (aquaporin 9)
- ASRGL1 (asparaginase and isoaspartyl peptidase 1)
- ALCAM (activated leukocyte cell adhesion molecule)
- TRIM22 (tripartite motif containing 22)
- CLC (Charcot-Leyden crystal galectin)
- VSIG4 (V-set and immunoglobulin domain containing 4)
- FCGR1BP (Fc gamma receptor Ib, pseudogene)
- PRKACB (protein kinase cAMP-activated catalytic subunit beta)
- JCHAIN (joining chain of multimeric IgA and IgM)
- S100A7 (S100 calcium binding protein A7)
- TNFSF10 (TNF superfamily member 10)
- VCAN (versican)
- 1060P11.3
- GIMAP4 (GTPase, IMAP family member 4)
- CPA3 (carboxypeptidase A3)
- IGLJ3 (immunoglobulin lambda joining 3)
- DMXL2 (Dmx like 2)
- SFTPA2 (surfactant protein A2)
- MS4A4A (membrane spanning 4-domains A4A)
- KRT6A (keratin 6A)
- ID1 (inhibitor of DNA binding 1)
- NNMT (nicotinamide N-methyltransferase)
- GATA2 (GATA binding protein 2)
- MCTP1 (multiple C2 and transmembrane domain containing 1)
- IGFBP7 (insulin like growth factor binding protein 7)
- SERPINB2 (serpin family B member 2)
- KCTD12 (potassium channel tetramerization domain containing 12)
- NID1 (nidogen 1)
- ICAM2 (intercellular adhesion molecule 2)
- TFEC (transcription factor EC)
- TCN1 (transcobalamin 1)
- DEPP1 (DEPP autophagy regulator 1)
- S100A9 (S100 calcium binding protein A9)
- KRT17 (keratin 17)
- MAFB (MAF bZIP transcription factor B)
- C3AR1 (complement C3a receptor 1)
- CHN1 (chimerin 1)
- LPIN1 (lipin 1)
- IGKC (immunoglobulin kappa constant)
- RGS4 (regulator of G protein signaling 4)
- RNASE1 (ribonuclease A family member 1, pancreatic)
- IGHM (immunoglobulin heavy constant mu)
- IGKV4-1 (immunoglobulin kappa variable 4-1)
- VNN1 (vanin 1)
- GNA15 (G protein subunit alpha 15)
- MTSS1 (MTSS I-BAR domain containing 1)
- APOBEC3A (apolipoprotein B mRNA editing enzyme catalytic subunit 3A)
- GNG11 (G protein subunit gamma 11)
- S100A8 (S100 calcium binding protein A8)
- LY96 (lymphocyte antigen 96)

Decreased expression (26):
- PLAU (plasminogen activator, urokinase)
- RPA3 (replication protein A3)
- PCOLCE2 (procollagen C-endopeptidase enhancer 2)
- STC1 (stanniocalcin 1)
- KIAA0485
- AGT (angiotensinogen)
- SCUBE2 (signal peptide, CUB domain and EGF like domain containing 2)
- STC2 (stanniocalcin 2)
- SATB1 (SATB homeobox 1)
- AGR2 (anterior gradient 2, protein disulphide isomerase family member)
- ALDH3A1 (aldehyde dehydrogenase 3 family member A1)
- AKR1C2 (aldo-keto reductase family 1 member C2)
- ELN (elastin)
- COL15A1 (collagen type XV alpha 1 chain)
- SERINC5 (serine incorporator 5)
- CD44 (CD44 molecule (IN blood group))
- GOLGA4 (golgin A4)
- TUBA4A (tubulin alpha 4a)
- THBS4 (thrombospondin 4)
- G0S2 (G0/G1 switch 2)
- GCLC (glutamate-cysteine ligase catalytic subunit)
- C2CD2 (C2 calcium dependent domain containing 2)
- CRISP3 (cysteine rich secretory protein 3)
- NQO1 (NAD(P)H quinone dehydrogenase 1)
- FKBP4 (FKBP prolyl isomerase 4)
- IL6ST (interleukin 6 cytokine family signal transducer)
